Gene set: SCARB2
Species: Homo sapiens
Database: Harmonizome dataset CM4AI KOLF21J CRISPRi Gene Perturbation Atlas
Description: scavenger receptor class B, member 2. The protein encoded by this gene is a type III glycoprotein that is located primarily in limiting membranes of lysosomes and endosomes. Earlier studies in mice and rat suggested that this protein may participate in membrane transportation and the reorganization of endosomal/lysosomal compartment. The protein deficiency in mice was reported to impair cell membrane transport processes and cause pelvic junction obstruction, deafness, and peripheral neuropathy. Further studies in human showed that this protein is a ubiquitously expressed protein and that it is involved in the pathogenesis of HFMD (hand, foot, and mouth disease) caused by enterovirus-71 and possibly by coxsackievirus A16. Mutations in this gene caused an autosomal recessive progressive myoclonic epilepsy-4 (EPM4), also known as action myoclonus-renal failure syndrome (AMRF). Alternatively spliced transcript variants encoding different isoforms have been found for this gene.[provided by RefSeq, Feb 2011] (NCBI Entrez Gene Database, 950)
Set type: gene perturbation
Association: gene-gene perturbation associations by differential expression of gene A following perturbation of gene B
Measurement: gene expression by RNA-seq

Increased expression (237):
KCNC2, FMOD, C9orf152, TDRD9, FBLN7, GATA6, TSKS, ZNF541, CNTN6, S100G, TRPM2, TBXA2R, ZAN, CLEC4D, LAIR1, MS4A4E, GAGE10, TMEM31, KY, CIMAP2, MAP3K4-AS1, C20orf96, LY6G6D, RNF227, AJM1,
ELFN2, P2RX2, H3-5, PCDHB1, FOXA2, SLC35G5, FAM167A, CNTNAP4, PARP3, NR2F2, ADRB2, CARD18, NXPH4, OR52A5, C8orf48, NPAP1, SPDEF, SCGN, AKR7L, SLC25A45, AADACL4, HBA1, ANKK1, WNT8B, TTLL8,
CYP4F12, POSTN, NRROS, GFI1, LRRC63, AVP, GABRA6, MRC1, RNASE6, IL23R, TNIP3, CEP295NL, CSTL1, MYPN, LRTM3, TMPRSS3, PROZ, MAGIX, BHLHE41, KCND3, FAM228A, MROH5, RNF183, FOXN4, PKD2L1,
ST6GALNAC2, SPMAP2L, SPMIP7, CIMIP4, DUSP13B, CTXND1, CBY2, PLG, C3AR1, MFRP, CDKN2A, TPTE, MIER2, ZNF436, RNF151, COL19A1, SRL, COL20A1, CD6, SRMS, PDE1B, SLC35D3, NKX2-6, ZIC4, FCER2,
CKM, GOLGA6L4, HPR, COX6B2, ZNF280A, ARL5C, NAPSA, OAZ3, P2RY13, DES, MUC16, SERPINA6, GNG8, HSPB2, GOLGA8R, CHRNA1, TBX1, HCAR1, SCGB1A1, AGRP, AGR2, PTPN22, ITGB2, CSPG4, LMOD2,
NGB, APOD, WFDC9, KLHL41, FAM177B, S100Z, COX6A2, TTC9B, S100A14, KLHL1, C6orf163, C22orf42, EBLN1, NOG, AGXT2, RSAD2, SPZ1, GP1BB, C5AR2, CARD6, HOXB3, CLCNKB, HPGDS, CCNO, DAW1,
CTRB1, TGM1, CAPSL, RASA4, PGM5, HNRNPUL2, GPRC6A, GAS2L2, EOMES, C22orf31, SLC36A2, SLC28A1, TPPP2, EPO, PDCD1LG2, POTEC, SYNGR4, APOL6, DLX1, CD80, KCNH1, IFNK, TYMP, CTSW, EIF4G2,
SLC6A6, INAVA, CBLC, BCAS4, DIABLO, CDC20, CD24, SKIC2, CALCRL, FAM149B1, KBTBD7, ERMARD, CHODL, SRPX, NIPAL1, FAM186A, OLIG1, NKD1, POFUT2, RGPD5, IRF6, AVL9, HADHB, NME8, ABCD3,
EBI3, TMEM181, TBC1D30, STXBP1, DTNB, ACKR4, CUL4B, TM4SF19, SECISBP2L, ZNF572, PINLYP, IDH3B, ADNP2, PRPF19, USP33, FBXO8, GRIK5, PKN2, BCKDK, HSPB8, MED4, TMEM126B, LEMD3, MMGT1, DCBLD1,
ARPC1A, MRPS24, EIF3E, GNG4, SMIM13, ZBTB20, GNGT1, SELENOS, ZCCHC4, ZNF232, NCOA4, ANKRD7

Decreased expression (134):
MFSD6L, ASPG, BCLAF3, SPMIP8, DLEC1, LONP1, REELD1, SYCE3, ZNF804B, RASGRF1, PSTPIP1, AMDHD1, TGM4, AGBL4, IER5L, DHRS7B, C1orf146, PTGER1, TUBA4B, GTSF1, CFAP45, OR2A14, PTPRQ, THAP8, SCARB2,
DAPP1, PAX7, ALPK2, CATSPERT, GP6, CNOT12, FBXL22, TSNAXIP1, CGB7, APBB3, SIDT1, MXRA5, ACSL1, ATPAF2, MBOAT1, AARS1, TAP2, SMARCAD1, C17orf100, ARGLU1, NEK8, CA7, SCN2A, CDNF, PRDM6,
AGMAT, PEG10, SELENOW, CYP4Z1, ZFP3, ARRDC1, CDKL1, VDR, PPL, NINJ2, CDCA5, ZC2HC1A, STRN4, PSMC3, HYCC2, C6orf89, ALOX5, TMEM14B, ZFP41, SUGP2, WDR44, RNF150, FAM53B, BCL11B, ANKUB1,
ATP8B3, PSD3, NLE1, TM7SF3, SKP1, PIK3AP1, FIRRM, TRMT44, XKR7, CILP2, PEX11G, WDR5, PCID2, TUBB2B, CPXM1, CIAPIN1, GRWD1, TFAP2E, EBLN2, FAM133A, LHCGR, ADAR, MBNL2, ELOB, CSF1,
NNT, DNAAF4, FKBP9, NOMO2, PPIL2, FRMD3, VPS13A, ZNF660-ZNF197, NTNG1, TIPRL, ING3, VPS51, ZNF324, PWP2, CHRNB2, SLA2, ENC1, MCMDC2, NHLH2, ARHGAP10, SUPT4H1, ZKSCAN1, ILDR1, FBXO9, ALDOA,
GNRH1, MSANTD3, PPP2CB, SRSF3, ST6GALNAC6, IGSF8, NUDCD1, SLC5A6, TOMM34
